Fluvoxamine_NCI-H596
Homo sapiens, Harmonizome dataset Tahoe Therapeutics Tahoe 100M Perturbation Atlas

Fluvoxamine perturbation in NCI-H596 cell line (Tahoe Therapeutics)

Set type: drug perturbation
Association: gene-drug perturbation associations by differential expression of gene following drug perturbation
Measurement: gene expression by RNA-seq

Increased expression (65):
- NAV2 (neuron navigator 2)
- RBPJ (recombination signal binding protein for immunoglobulin kappa J region)
- NCAM2 (neural cell adhesion molecule 2)
- MDM2 (MDM2 proto-oncogene)
- FMN1 (formin 1)
- FOXP1 (forkhead box P1)
- GPHN (gephyrin)
- UBR5 (ubiquitin protein ligase E3 component n-recognin 5)
- IGF1R (insulin like growth factor 1 receptor)
- ABTB2 (ankyrin repeat and BTB domain containing 2)
- FYN (FYN proto-oncogene, Src family tyrosine kinase)
- GOLGA4 (golgin A4)
- SMARCC1 (SWI/SNF related BAF chromatin remodeling complex subunit C1)
- ZFAND3 (zinc finger AN1-type containing 3)
- MACF1 (microtubule actin crosslinking factor 1)
- KLF7 (KLF transcription factor 7)
- AGAP1 (ArfGAP with GTPase domain, ankyrin repeat and PH domain 1)
- JARID2 (jumonji and AT-rich interaction domain containing 2)
- ARHGEF12 (Rho guanine nucleotide exchange factor 12)
- AKAP12 (A-kinase anchoring protein 12)
- ZNF644 (zinc finger protein 644)
- AKT3 (AKT serine/threonine kinase 3)
- HSPA5 (heat shock protein family A (Hsp70) member 5)
- SERPINE1 (serpin family E member 1)
- EXT1 (exostosin glycosyltransferase 1)
- RERE (arginine-glutamic acid dipeptide repeats)
- IGF2 (insulin like growth factor 2)
- GBE1 (1,4-alpha-glucan branching enzyme 1)
- PLOD2 (procollagen-lysine,2-oxoglutarate 5-dioxygenase 2)
- SETD5 (SET domain containing 5)
- DSCAM (DS cell adhesion molecule)
- SOD2 (superoxide dismutase 2)
- ESYT2 (extended synaptotagmin 2)
- RPL32 (ribosomal protein L32)
- PKM (pyruvate kinase M1/2)
- BTBD9 (BTB domain containing 9)
- FNDC3B (fibronectin type III domain containing 3B)
- RAB5A (RAB5A, member RAS oncogene family)
- NAMPT (nicotinamide phosphoribosyltransferase)
- POM121 (POM121 transmembrane nucleoporin)
- PPP1R12A (protein phosphatase 1 regulatory subunit 12A)
- TNIP1 (TNFAIP3 interacting protein 1)
- TRIO (trio Rho guanine nucleotide exchange factor)
- ANO6 (anoctamin 6)
- MYO10 (myosin X)
- VMP1 (vacuole membrane protein 1)
- NFAT5 (nuclear factor of activated T cells 5)
- RBM39 (RNA binding motif protein 39)
- DST (dystonin)
- HSP90B1 (heat shock protein 90 beta family member 1)
- CDC73 (cell division cycle 73)
- ASPH (aspartate beta-hydroxylase)
- LMO7 (LIM domain 7)
- KMT2C (lysine methyltransferase 2C)
- HIVEP2 (HIVEP zinc finger 2)
- UACA (uveal autoantigen with coiled-coil domains and ankyrin repeats)
- DIAPH2 (diaphanous related formin 2)
- TBC1D22A (TBC1 domain family member 22A)
- CNKSR3 (CNKSR family member 3)
- ANKRD12 (ankyrin repeat domain 12)
- HERC4 (HECT and RLD domain containing E3 ubiquitin protein ligase 4)
- PARD3 (par-3 family cell polarity regulator)
- ZSWIM6 (zinc finger SWIM-type containing 6)
- NAP1L1 (nucleosome assembly protein 1 like 1)
- CANX (calnexin)

Decreased expression (38):
- TPT1 (tumor protein, translationally-controlled 1)
- GAPDH (glyceraldehyde-3-phosphate dehydrogenase)
- VIM (vimentin)
- FN1 (fibronectin 1)
- HSP90AA1 (heat shock protein 90 alpha family class A member 1)
- PRRC2C (proline rich coiled-coil 2C)
- ITGB1 (integrin subunit beta 1)
- NDRG1 (N-myc downstream regulated 1)
- EEF2 (eukaryotic translation elongation factor 2)
- B2M (beta-2-microglobulin)
- ERO1A (endoplasmic reticulum oxidoreductase 1 alpha)
- PABPC1 (poly(A) binding protein cytoplasmic 1)
- RPS6 (ribosomal protein S6)
- SLC38A2 (solute carrier family 38 member 2)
- HSP90AB1 (heat shock protein 90 alpha family class B member 1)
- IGFBP3 (insulin like growth factor binding protein 3)
- RNF213 (ring finger protein 213)
- TMSB10 (thymosin beta 10)
- PTMA (prothymosin alpha)
- UBE2D3 (ubiquitin conjugating enzyme E2 D3)
- PTPRM (protein tyrosine phosphatase receptor type M)
- PRKCA (protein kinase C alpha)
- HDLBP (high density lipoprotein binding protein)
- ZBTB20 (zinc finger and BTB domain containing 20)
- ZNF292 (zinc finger protein 292)
- PDLIM5 (PDZ and LIM domain 5)
- COL5A2 (collagen type V alpha 2 chain)
- GPC6 (glypican 6)
- RIGI (RNA sensor RIG-I)
- MMAB (metabolism of cobalamin associated B)
- JMJD1C (jumonji domain containing 1C)
- RUNX1 (RUNX family transcription factor 1)
- BTAF1 (B-TFIID TATA-box binding protein associated factor 1)
- TAS2R14 (taste 2 receptor member 14)
- ERRFI1 (ERBB receptor feedback inhibitor 1)
- NALF1 (NALCN channel auxiliary factor 1)
- IMMP2L (inner mitochondrial membrane peptidase subunit 2)
- COL6A3 (collagen type VI alpha 3 chain)
